CPC014 A375 6H-a2478-10.0
Homo sapiens, Enrichr library LINCS L1000 Chem Pert

Set type: genes differentially expressed after treatment with a drug or compound
Resource: https://clue.io/

Up-regulated or higher (57):
ABR, ADCK2, AGRN, AHCYL2, AKR1B1, AKR1C3, ALDH9A1, ALDOA, ALOX5AP, ANXA7, APOE, ART3, ATP2B3, ATXN2L, B4GALT4, BNIP3, BTBD7, CALCRL, CCDC144A, CD80, CDC20, CLDN7, CLEC1B, CLEC2B, CTSS,
CTSZ, DECR2, DIPK2B, DR1, ESRRA, FAM182B, FBXL12, GFPT1, GHRHR, GOLGA1, GOSR2, HNRNPAB, HTR5A, IGHM, KAZN, KCNMA1, KIAA0753, MEAK7, MELK, MLN, NPRL3, NR4A3, NUP188, OAT, OTUB1,
PLEKHH3, PLS1, PTK2B, RAB11B, REX1BD, VARS1, ZNF862

Down-regulated or lower (28):
- ADGRE5 (adhesion G protein-coupled receptor E5)
- ASAP2 (ArfGAP with SH3 domain, ankyrin repeat and PH domain 2)
- BABAM2 (BRISC and BRCA1 A complex member 2)
- BPHL (biphenyl hydrolase like)
- BRAP (BRCA1 associated protein)
- C1D (C1D nuclear receptor corepressor)
- CA14 (carbonic anhydrase 14)
- CD7 (CD7 molecule)
- CNOT6 (CCR4-NOT transcription complex subunit 6)
- CRIPT (CXXC repeat containing interactor of PDZ3 domain)
- DDX3X (DEAD-box helicase 3 X-linked)
- DNAJC16 (DnaJ heat shock protein family (Hsp40) member C16)
- DSG2 (desmoglein 2)
- E2F4 (E2F transcription factor 4)
- EAF2 (ELL associated factor 2)
- EHD1 (EH domain containing 1)
- FHL2 (four and a half LIM domains 2)
- FPGS (folylpolyglutamate synthase)
- GH1 (growth hormone 1)
- HLA-DMA (major histocompatibility complex, class II, DM alpha)
- IFNA14 (interferon alpha 14)
- LAMB1 (laminin subunit beta 1)
- LINC01565 (long independently transcribed non-coding RNA 1565)
- METRN (meteorin, glial cell differentiation regulator)
- PCM1 (pericentriolar material 1)
- PTPN1 (protein tyrosine phosphatase non-receptor type 1)
- RPAP1 (RNA polymerase II associated protein 1)
- RUVBL1 (RuvB like AAA ATPase 1)
